Organism: Homo sapiens
Source: Harmonizome dataset Carcinogenome Chemical Perturbation Carcinogenicity Signatures
Set type: small molecule perturbation
Association: gene-small molecule perturbation associations by differential expression of gene following small molecule perturbation
Measurement: gene expression by L1000 assay

Increased expression (20):
- PRKCH (protein kinase C eta)
- HLA-DRA (major histocompatibility complex, class II, DR alpha)
- CNRIP1 (cannabinoid receptor interacting protein 1)
- KIF5C (kinesin family member 5C)
- HOXA5 (homeobox A5)
- AGR2 (anterior gradient 2, protein disulphide isomerase family member)
- TSKU (tsukushi, small leucine rich proteoglycan)
- SLC25A13 (solute carrier family 25 member 13)
- HBB (hemoglobin subunit beta)
- HLA-DRB1 (major histocompatibility complex, class II, DR beta 1)
- KIF14 (kinesin family member 14)
- MKNK1 (MAPK interacting serine/threonine kinase 1)
- CENPE (centromere protein E)
- TIMM22 (translocase of inner mitochondrial membrane 22)
- BZW2 (basic leucine zipper and W2 domains 2)
- CREG1 (cellular repressor of E1A stimulated genes 1)
- DCP2 (decapping mRNA 2)
- TDP1 (tyrosyl-DNA phosphodiesterase 1)
- PKIG (cAMP-dependent protein kinase inhibitor gamma)
- SYNGR3 (synaptogyrin 3)

Decreased expression (20):
- TARBP1 (tRNA guanosine 2 -O-methyltransferase TARBP1)
- HACD3 (3-hydroxyacyl-CoA dehydratase 3)
- CD44 (CD44 molecule (IN blood group))
- KRT14 (keratin 14)
- MSMO1 (methylsterol monooxygenase 1)
- CORO1A (coronin 1A)
- SNX7 (sorting nexin 7)
- CFAP44 (cilia and flagella associated protein 44)
- ATP11B (ATPase phospholipid transporting 11B (putative))
- WDR62 (WD repeat domain 62)
- RUVBL1 (RuvB like AAA ATPase 1)
- LIN7B (lin-7 cell polarity scaffold B)
- SGK1 (serum/glucocorticoid regulated kinase 1)
- TOR3A (torsin family 3 member A)
- CBARP (CACN subunit beta associated regulatory protein)
- E4F1 (E4F transcription factor 1)
- NFE2L2 (NFE2 like bZIP transcription factor 2)
- STX4 (syntaxin 4)
- TMEM40 (transmembrane protein 40)
- SYP (synaptophysin)

Gene list: CRCGN015_MCF10A.TP53.M_24H:I11
aroclor 1260 31.94 um perturbation at 24 h in MCF10A.TP53.M (Carcinogenome)
